CPC014 PHH 24H-BRD-K14880289-10.0
Homo sapiens, Enrichr library LINCS L1000 Chem Pert

Set type: genes differentially expressed after treatment with a drug or compound
Resource: https://clue.io/

Up-regulated or higher (37):
- LSM14A (LSM14A mRNA processing body assembly factor)
- ERG (ETS transcription factor ERG)
- ZPBP (zona pellucida binding protein)
- CAP2 (cyclase associated actin cytoskeleton regulatory protein 2)
- ABCC6 (ATP binding cassette subfamily C member 6)
- IL13RA1 (interleukin 13 receptor subunit alpha 1)
- NR0B1 (nuclear receptor subfamily 0 group B member 1)
- GAPDH (glyceraldehyde-3-phosphate dehydrogenase)
- ATXN10 (ataxin 10)
- ITIH3 (inter-alpha-trypsin inhibitor heavy chain 3)
- PTPRJ (protein tyrosine phosphatase receptor type J)
- DPT (dermatopontin)
- ZZEF1 (zinc finger ZZ-type and EF-hand domain containing 1)
- ITIH4 (inter-alpha-trypsin inhibitor heavy chain 4)
- ZZZ3 (zinc finger ZZ-type containing 3)
- ADCY2 (adenylate cyclase 2)
- RRP1B (ribosomal RNA processing 1B)
- DIPK2B (divergent protein kinase domain 2B)
- SMAD3 (SMAD family member 3)
- ZNRF4 (zinc and ring finger 4)
- WWC2 (WW and C2 domain containing 2)
- ZNF839 (zinc finger protein 839)
- OGFRL1 (opioid growth factor receptor like 1)
- DUSP10 (dual specificity phosphatase 10)
- PRUNE1 (prune exopolyphosphatase 1)
- ZP2 (zona pellucida glycoprotein 2)
- ZYX (zyxin)
- EXT1 (exostosin glycosyltransferase 1)
- ZNF93 (zinc finger protein 93)
- NRF1 (nuclear respiratory factor 1)
- POLR1HASP (POLR1H antisense, pseudogene)
- ZNF84 (zinc finger protein 84)
- EI24 (EI24 autophagy associated transmembrane protein)
- FBLN1 (fibulin 1)
- ZSCAN12 (zinc finger and SCAN domain containing 12)
- ZNHIT1 (zinc finger HIT-type containing 1)
- ZRSR2 (zinc finger CCCH-type, RNA binding motif and serine/arginine rich 2)

Down-regulated or lower (55):
HSPH1, DDX19A, DENR, VAT1, CHEK2, CD7, APOC4, ATP9A, PGAP4, MRPS16, XK, NPEPL1, ZNF586, DNAJC4, CDC27, MTCL1, COG7, PKLR, AFF1, IKBKE, DHRS2, HIKESHI, ESRRA, RPA1, PSMB10,
S100A13, PPP2R5D, AP3S2, CERS4, RAI14, CACNB1, DSN1, CCND3, ASGR2, CCL18, PHKB, FOS, CPLANE1, ARF5, RACK1, ABCD3, IDH2, IKBKB, DOCK6, DOK4, HEG1, LHCGR, KRT31, OPLAH, LGMN,
SOX11, FGA, CHD3, IGHM, REEP4
